# Adult Cardiomyocyte Cyclin Deletion GSE144947 1

Organism: Mus musculus
Source: Enrichr library RNAseq Automatic GEO Signatures Mouse
Set type: genes differentially expressed between conditions of a GEO RNA-seq study

Up-regulated or higher (250):
Aarsd1, Abcc8, Abcd2, Abhd18, Acadm, Acadsb, Adss1, Afg2a, Aga, Ahcy, Akr1b10, Aldh16a1, Aldh1l2, Aldh5a1, Alox5, Ankrd63, Anp32e, Apip, Arhgap20, Arhgap26, Atcay, B3galt2, BC034090, Bhlhb9, Bmp10,
Cabcoco1, Cacna1g, Cacna2d2, Cacng6, Calm3, Cd207, Cenpa, Ces1e, Chrm2, Cidea, Cilp2, Clcn1, Cntn2, Coa7, Coq4, Cpe, Cpne5, Cpt2, Cracd, Crb2, Cse1l, Csrp2, Csrp3, Ctnnal1, Ctps1,
Dapp1, Dbi, Dcaf6, Ddah1, Ddo, Dglucy, Dhps, Dipk1b, Dkk3, Drd2, Dut, E2f6, Entpd5, Entpd6, Epn3, Fam110c, Fam131a, Fam13a, Fbxl5, Fbxo8, Fgf12, Fhod3, Fig4, Fkbp10, Fkbp3,
Frmpd3, Fstl3, Gata6, Gdpd1, Ggct, Gja5, Glrx, Gm14416, Gm6158, Gm9794, Gnb5, Gpr155, Gpr27, Grhl1, Gstm7, Hamp, Haus8, Hdac11, Hdhd5, Homer1, Hopx, Hrc, Hspb6, Htr2a, Ide,
Idh3b, Ifit1bl1, Ift57, Ift81, Itga7, Itpa, Jpt1, Kcnj5, Kiz, Klhdc1, Klhl40, Klhl41, Krt222, Kyat1, Lad1, Lbh, Lclat1, Lgals4, Lmntd1, Lrat, Lrrc14b, Lypd8l, Mb, Mccc2, Me3,
Mgst1, Mgst3, Mlana, Mr1, Mrpl45, Mrpl9, Mrps28, Mrps9, Mtcl1, Mybpc2, Mybphl, Myl12a, Myl2, Myl3, Myl4, Myl7, Myot, Naa38, Ndc1, Ndrg4, Ndufa12-ps, Ndufa13, Ndufaf5, Ndufs4, Nlrp9b,
Nsun4, Nt5e, Obsl1, Ogdhl, Ogfod2, Ogfod3, Oma1, Opn4, Osgepl1, P2rx6, P3h4, Paics, Pals2, Panx2, Pfas, Pih1d1, Pkia, Pkig, Plbd1, Plcb2, Pln, Plscr5, Ccn3, Pnma8b, Polr1e,
Ppil1, Ppp2r3d, Prdx1, Prmt1, Ptdss1, Pts, Pycard, Rbm3, Rdm1, Rhbdl3, Rnf128, Ryr2, Sbk2, Sbk3, Sdhaf2, Sema6c, Sfrp5, Slc17a7, Slc1a7, Slc24a4, Slc26a6, Slc35f5, Slc36a2, Slc38a4, Slc39a8,
Slc47a1, Slco3a1, Slitrk4, Sln, Smim3, Snap91, Snrpn, Snx25, Spata33, Spryd4, Spryd7, Spta1, Stard10, Strip2, Suclg1, Sugp2, Sv2a, Synpo2l, Tagln, Tars3, Tcaim, Tdg-ps2, Ten1, Tmem163, Tmem82,
Tmx1, Tmx2, Tmx4, Tnnc1, Tnni3, Tnnt2, Tob2, Tox, Tox3, Trabd2b, Trappc6a, Trip6, Trit1, Trmt2b, Trmt5, Trub2, Tstd3, Ttc12, Txnrd3, Uchl1, Urod, Vdac3, Vmn1r-ps128, Xirp2, Zfp97

Down-regulated or lower (250):
1700025G04Rik Abat Abca4 Abca8a Abcc9 Abracl Acsf2 Acta1 Acta2 Acy3 Adam1b Adarb1 Adcyap1r1 Agrn Aldh18a1 Aldh1b1 Alpl Ankrd1 Ankrd55 Ap1b1 Ap5z1 Apln Aqp4 Aqp8 Asap2
AU040320 AW011738 Bace1 Bdh1 Best3 Bgn C2cd2 Cacna1c Cacna1h Camkk2 Card10 Cbfa2t3 Cep128 Chpt1 Cib3 Ckb Cmya5 Col8a1 Cpox Cpt1a Cpxm2 Crim1 Crispld2 Ctif Cyp51
Cyyr1 D7Ertd443e Dct Dctn6 Dennd2a Dlgap4 Doc2g Dock4 Dstn Ebf2 Ecscr Eda2r Ednra Efnb3 Egf Emcn Emp2 Enah Enpep Etv5 Extl3 Fah Fam171a1 Fam53b Fbrsl1
Fbxl22 Fez2 Fgd5 Flnc Flt4 Fmn1 Fnip2 Frmd5 Frzb Fxyd6 Gas2l1 Gbp3 Gbp6 Gfod1 Gm10163 Gm10647 Gm12138 GM20425 Gm20517 Gm38356 Gm6644 Gm6736 Gnb3 Gpam Gpm6b
Grin2c Grk5 Grm1 Gsg1l Gvin2 H1f2 Hcn4 Hivep1 Hk1 Hmcn1 Hs3st1 Il6st Insig1 Irgm1 Irgm2 Itga9 Bri3 Jam2 Kank1 Kank2 Katnip Kcnb1 Kcnc1 Kcnq4 Kif6
Kitl Large1 Ldaf1 Lix1l Lpcat1 Lrp4 Lrrc20 Lrrc4b Lrtm1 Mal Mall Man1c1 Man2b2 Mast4 Mcmdc2 Metrn Mical2 Misp3 Mrc2 Msantd1 Muc4 Mxra7 Myl1 Myl9 Mypn
Nab1 Nceh1 Neb Nmrk2 Nrg1 Nsmce1 Ntn1 Nudt12 Numb Optn Pacsin2 Palmd Patj Pcbd1 Pde1c Pde4a Pdia5 Pdlim7 Perp Pgap2 Phf6 Phldb1 Piezo1 Pkdcc Pla2g5
Plaat1 Plcg2 Plekho1 Plk2 Plxdc2 Plxna2 Pnck Poln Ppm1l Pkd2 Prune2 Ptprd Rad50 Rasl10b Rhd Ror1 Rps6ka2 Rragd Rsu1 Rtl3 Rtn4 Rtn4r Sardh Sbf2 Scgb1c1
Scn4b Scube1 Sdc3 Sh3bp4 Sh3d19 Shmt1 Shroom4 Slc16a7 Slc25a30 Slc25a5 Slc39a6 Slc4a4 Slc6a8 Slc7a1 Smpd1 Spart Srgap2 Sri St3gal1 St3gal6 Stat2 Stum Sulf2 Tac1 Tecpr1
Thrsp Tmc7 Tmco4 Tmem116 Tmem164 Tmem41a Tmem94 Tmtc2 Tnfaip8 Tnik Tpcn1 Tpd52l1 Tpm2 Trak2 Ttc7 Tuba1c Uaca Ucp3 Ugp2 Upp1 Urah Whrn Wnk1 Xaf1 Zfp1009

Study: GSE144947
